NAN-190
Homo sapiens, Enrichr library LINCS L1000 Chem Pert Consensus Sigs

Set type: genes differentially expressed after treatment with a drug or compound
Resource: https://maayanlab.cloud/sigcom-lincs/#/Download

Up-regulated or higher (249):
SCG2 CIAO3 AEBP1 ATP2B1 TENM4 CPE RUFY3 HLA-DPB1 WASF1 WLS INSIG1 PCP4 TRIM38 ATP2B4 COLEC12 PRKCB ARL4A DCPH1 ZW10 PLEKHF2 UGP2 AHNAK2 ID4 PPP1R9A MSLN
RBP4 TMEM158 UGT2B28 PUF60 SORBS1 LEF1 FOXO1 HMGCS1 CTNNB1 NTS SFRP4 PTGIS CCNG2 PELI1 SLIT2 MDK WFDC2 ZDHHC13 CHP1 MAP7 SLC25A13 ZSCAN18 DLK1 YPEL5 RPS4Y1
BPIFA1 CHL1 LGR4 PDGFC GSTA1 EMX2 GAS1 VCAN GULP1 CYP51A1 RGS17 DUSP1 FBXL5 UGCG NCAM1 PDE4B AUTS2 GPNMB EFCAB11 ROR1 NFAT5 SCGB2A1 PRAME SPINT2 EFNB3
NRCAM KRAS HLA-DPA1 FGB HTATIP2 PSIP1 PDGFRL CCNB2 FBN2 CEACAM6 TPD52L1 GLUL DBN1 WWTR1 MAGEA3 TFF3 ZFP36L1 PBK WT1 FLRT3 MYH10 CDC20 MLF1 NFE2L2 PEG3
ATP6V1D TBL1X KLF6 CYP4B1 KCNN2 CGRRF1 ALDH3A2 ELF3 PRKD1 DNAJB1 IRS1 HMGN3 CCNG1 RAB40B GPR137B HMGB2 CDC45 MAMLD1 OSBPL10 FOSL2 MED21 CDH1 HOXA10 CDKN2A SCNN1A
PSRC1 CYP1B1 ARPP19 CD81 PDZK1 FTH1 RARRES2 THAP12 QPCT BIRC5 GASK1B STEAP1 CDK1 AGO3 CD83 PDZD2 NPIPB3 TNNT1 NOSIP NBL1 AK4 IL6R ST6GALNAC5 NOVA1 DCLK1
CEACAM5 WDTC1 HECA CILP NR4A2 KDM5A PDE10A RNF19B CDC42EP3 RBBP8 TFF1 PNRC1 PPP2R5C NPY BCL2A1 MEIS1 LDHB FOXN3 EPHA4 OAT MAPK1IP1L PDP1 PLPP3 EFNB2 CDH2
HP SLC7A7 TMEM123 RBL2 ME1 PLP1 ACTR2 COG2 GREB1 SORL1 FILIP1L CLU SYNRG DKK3 EPCAM MAPK1 GPR161 TNC PPP3CA MSH6 CXCL10 CLNS1A NDC80 IGSF3 MAP3K5
NCK1 SPON1 SLC67A1 HTR3A FAM114A1 HNRNPH1 HSPA1A FGG SLC16A7 THBS4 NPC2 GNAL PIK3R1 BTG1 POSTN IVNS1ABP ACKR3 CES1 MSMO1 HOPX ESR1 AGR2 SULF1 BZW2 TM7SF2
RIPOR2 KIAA0753 MAGEA6 GCH1 IER5 CNN1 PTGER4 PRMT2 COL10A1 IRS2 ZSCAN31 MATN2 LRCH4 PRUNE2 MEIS2 BCHE DCK CKB PNMA1 COCH PENK KRT19 GMNN ADRB2

Down-regulated or lower (245):
GOT2, PIEZO1, FKBP11, DENND1B, PSMC5, RCAN2, LGALS1, VEGFA, PKP2, SLC12A2, HACD3, AQP3, RCN1, GZMB, DEFB4A, FABP5, FAIM, TYMP, PDE4A, PYCARD, MAG, PI3, TRIB3, TUBB6, VPS72,
HUWE1, EXOSC4, IDH2, COL21A1, PSMB7, ZNF593, MT1E, CYCS, CSRP1, MYDGF, TIMM9, JAM3, CLTC, PROM1, SOX9, XAB2, IFITM1, SDC2, SLC25A32, KAZN, ISG15, MZB1, FOXF1, MT1X, TCEAL9,
GPATCH8, FXN, OGT, IL13RA2, RAB33A, GOT1, LIMCH1, SHB, TMEM259, GLRX2, NVL, ERLIN1, PUS7, SLC20A1, CDK6, COL6A2, CRK, GATM, MT1H, SSR4, CHI3L2, KLHL21, ACP5, GDF15, S100A9,
LAMC1, PGAM1, SPRR2B, MORF4L2, FAM86B1, ST18, MYBPC1, PTGES, MT1G, KCTD5, SEC61B, KRT17, TPD52, IGFBP4, CREB3L2, PDZK1IP1, FADD, ALDH1A3, YTHDF1, PGF, NDST1, CLEC2B, HGF, COPS7A, CALR,
RRP12, CYP26B1, SUV39H1, GSPT2, VDAC1, NES, SLC43A1, DNAJB2, ARMCX3, TUT7, DNAJA3, LRRFIP1, PTRH2, PON3, CLEC3B, PADI3, MTRR, POLR2I, COL6A3, PQBP1, CXCL14, ALDOB, POU2AF1, S100P, PLCB3,
PLVAP, UFM1, ZEB1, CEBPB, TXNDC9, ITPRID2, TGFB1, LDLRAP1, BRMS1, STXBP2, CDKN1A, FZD6, RGS5, HINT1, ANXA1, P4HB, MYRF, HPCAL1, PLAU, CDK16, MCOLN1, LIPG, SLC7A5, S100A8, PLBD1,
SLC38A1, GPRC5A, RNF128, QTRT1, CEMIP, TMED3, GAP43, CRELD2, PLXNB2, PLS3, ACTN4, PCSK6, EXT1, SERPINB4, PDHA1, ACTA2, ADORA2B, BASP1, DNAJB9, SRM, NMT1, PSMD10, RRP9, EIF2S3, TCTA,
PMEPA1, COL6A1, HK2, CASP10, NME1, SLC30A1, ARHGDIB, TNFRSF17, IFITM2, EFHD1, ID1, MT1F, S100A7, CALML5, SCAND1, SLCO4A1, SPEN, EIF5B, CD93, TGFBI, ITGA6, DUOX2, IRF9, PSMD2, FTSJ1,
GFAP, NRP1, KRT16, DDIT4, CST6, ITGA8, ZIC1, IFI44L, FXYD5, SOWAHC, NFE2L1, CHN2, TFAP2A, GALNT6, DEFA5, STAB1, PKIA, OLFM4, ATP11B, EVI2A, LYZ, S100A12, CBR4, HOXB6, OGFOD1,
CDC42EP1, PRDX4, JCHAIN, CCDC86, KIF13B, DEGS1, ITGB4, SLC7A1, PIP5K1B, SLC2A10, PWP1, NELL2, TNS3, VNN1, STAU1, HERPUD1, ARFGEF2, NAT1, PSAT1, CAPNS1
